BRD-A20589515_-666_MCF7_6.0_h_10.0_um
Homo sapiens, Harmonizome dataset LINCS L1000 CMAP Signatures of Differentially Expressed Genes for Small Molecules

Set type: small molecule perturbation
Association: gene-small molecule associations by differential expression of gene following small molecule perturbation
Measurement: gene expression by L1000 assay

Increased expression (51):
TFPI, CDC42EP3, QPCT, DCN, SPINK2, ENPP2, ITM2A, DKK3, G0S2, EIF2S3, LTF, HLA-DPA1, CHGB, PDZK1, TGFBR3, DLK1, PLIN2, TLE4, PLXNC1, RRP8, HOPX, CD163, RRAS2, MMP9, CTSZ,
PSMF1, 1060P11.3, CYP26B1, PTGIS, MAP7, CXCL12, CADM1, ADAMDEC1, CEP57, NPR3, GCH1, RBKS, MSN, TFEC, PACSIN3, PTGER4, CCL19, PDCD4, ARHGAP29, DEPTOR, VTCN1, MICAL2, SLC39A8, MFAP5, PEG3,
BASP1

Decreased expression (43):
- ABCC4 (ATP binding cassette subfamily C member 4 (PEL blood group))
- ALOX5 (arachidonate 5-lipoxygenase)
- AQP3 (aquaporin 3 (Gill blood group))
- CBR3 (carbonyl reductase 3)
- CCL20 (C-C motif chemokine ligand 20)
- CD47 (CD47 molecule)
- CDH2 (cadherin 2)
- CEACAM5 (CEA cell adhesion molecule 5)
- CEACAM6 (CEA cell adhesion molecule 6)
- CLCA4 (chloride channel accessory 4)
- CNPY3 (canopy FGF signaling regulator 3)
- CSRP2 (cysteine and glycine rich protein 2)
- CYP1B1 (cytochrome P450 family 1 subfamily B member 1)
- DEFB1 (defensin beta 1)
- DUOX2 (dual oxidase 2)
- GDF15 (growth differentiation factor 15)
- HCAR3 (hydroxycarboxylic acid receptor 3)
- HMG20B (high mobility group 20B)
- HSPB8 (heat shock protein family B (small) member 8)
- IGFBP2 (insulin like growth factor binding protein 2)
- ISG15 (ISG15 ubiquitin like modifier)
- ITGA6 (integrin subunit alpha 6)
- KRT13 (keratin 13)
- KRT4 (keratin 4)
- LCN2 (lipocalin 2)
- LRRC17 (leucine rich repeat containing 17)
- MUC4 (mucin 4, cell surface associated)
- MX1 (MX dynamin like GTPase 1)
- MX2 (MX dynamin like GTPase 2)
- NR4A2 (nuclear receptor subfamily 4 group A member 2)
- OLFM4 (olfactomedin 4)
- PLK2 (polo like kinase 2)
- POLD4 (DNA polymerase delta 4, accessory subunit)
- PPP2R5E (protein phosphatase 2 regulatory subunit B'epsilon)
- PRKAR2B (protein kinase cAMP-dependent type II regulatory subunit beta)
- RNASET2 (ribonuclease T2)
- SLC75A1 (solute carrier family 75 member 1)
- STC1 (stanniocalcin 1)
- TMF1 (TATA element modulatory factor 1)
- TMSB15A (thymosin beta 15A)
- TNFRSF21 (TNF receptor superfamily member 21)
- TNFSF10 (TNF superfamily member 10)
- TSPAN8 (tetraspanin 8)
